# CPC007 VCAP 6H-ncgc00011940-02-10.0

Organism: Homo sapiens
Source: Enrichr library LINCS L1000 Chem Pert
Set type: genes differentially expressed after treatment with a drug or compound
Resource: https://clue.io/

Up-regulated or higher (19):
- ARHGEF18 (Rho/Rac guanine nucleotide exchange factor 18)
- BDH2 (3-hydroxybutyrate dehydrogenase 2)
- BNIP3 (BCL2 interacting protein 3)
- CDH3 (cadherin 3)
- CFAP68 (cilia and flagella associated protein 68)
- CPOX (coproporphyrinogen oxidase)
- HUNK (hormonally up-regulated Neu-associated kinase)
- IER3IP1 (immediate early response 3 interacting protein 1)
- IL12A (interleukin 12A)
- IL22RA1 (interleukin 22 receptor subunit alpha 1)
- KRT5 (keratin 5)
- LHX1 (LIM homeobox 1)
- NPAS2 (neuronal PAS domain protein 2)
- PUF60 (poly(U) binding splicing factor 60)
- PWP1 (PWP1 homolog, endonuclein)
- SLC27A3 (solute carrier family 27 member 3)
- SYNRG (synergin gamma)
- TAF6 (TATA-box binding protein associated factor 6)
- ZNF148 (zinc finger protein 148)

Down-regulated or lower (10):
- ASGR2 (asialoglycoprotein receptor 2)
- BCLAF1 (BCL2 associated transcription factor 1)
- CALM1 (calmodulin 1)
- HADHB (hydroxyacyl-CoA dehydrogenase trifunctional multienzyme complex subunit beta)
- KLHL21 (kelch like family member 21)
- OGG1 (8-oxoguanine DNA glycosylase)
- PKP3 (plakophilin 3)
- PLS1 (plastin 1)
- SLC35F6 (solute carrier family 35 member F6)
- TMCO1 (transmembrane and coiled-coil domains 1)
